Gene list: MCF7 SRT2104 100NM 24H
Species: Homo sapiens
Database: Enrichr library Sciplex Drug Perturbation Signatures 2025
Set type: genes differentially expressed after treatment with a drug or compound
Resource: https://jaspar.elixir.no/

Up-regulated or higher (499):
ABCA12, ABCA3, ABHD11, ABHD12, ABHD17C, ABI1, ABTB2, ACIN1, ACLY, ACTG1, ACTN4, ADAMTS19, ADD1, AGR2, AHCYL1, AKAP9, ALCAM, ALG3, AMBRA1, ANKRD52, ANP32A, AP1M2, AP3D1, APOD, ARAP1,
ARF1, ARHGAP10, ARHGEF3, ARID4B, ARMC9, ASF1B, ASTN2, ASXL2, ATAD3A, ATG14, ATG5, ATL2, ATP5MG, ATP6V0D1, ATP8B2, ATXN2, B3GALNT2, B4GALT1, BAD, BASP1, BCAS1, BCKDHB, BMERB1, BMPR2, BRCA2,
BRD3, BSG, BTBD7, CA2, CALCR, CAMK2G, CAMK2N1, CAPN1, CAPNS1, CARMIL1, CBR4, CC2D1A, CCDC85C, CCDC92, CCNB1, CCNI, CCNK, CCNL2, CCT5, CD164, CDC27, CDC42BPB, CDCA4, CDK12, CENPB,
CENPN, CEP95, CERS2, CHLSN, CHPF, CHST15, CIZ1, CKAP5, CLDN3, CLDN4, CLIC1, CLIP1, CLPTM1, CNKSR3, CNOT10, COA1, COG5, COL12A1, COMT, COPG2, COX4I1, COX5A, COX6A1, CREBBP, CRIP2,
CSAD, CSNK1A1, CSPP1, CTBP2, CTSA, CTSD, CYB561, CYB561A3, DAPK3, DARS1, DCP2, DCPH1, DCTN1, DDAH1, DDB1, DDX24, DDX41, DDX5, DDX50, DHCR7, DHX9, DIAPH2, DIDO1, DMPK, DMWD,
DNMBP, DPY19L1, DYRK1A, ECT2, EDC3, EEF1A2, EFNA5, EHD1, EIF2AK3, EIF5B, ELF3, ELOF1, ENAH, EP400, ERBB4, ERG28, ERGIC3, ERRFI1, ESR1, EZH2, FAF1, FAF2, FAM120A, FAM168B, FARP2,
FAU, FBL, FBP1, FBXO42, FBXO46, FBXW7, FDFT1, FERMT2, FLNB, FLOT2, FOXA1, FREM2, FTSJ3, GALNT11, GAPDH, GATA3, GDE1, GDF11, GIPC1, GLCCI1, GLYR1, GNAS, GOLGA3, GOLPH3L, GPATCH2L,
GPC6, GPRC5A, GREB1L, GSPT1, GSTM3, GTF2A1, GTF2I, GTF3A, GUSB, H1-10, H2AC6, HDAC3, HECTD1, HERC4, HIVEP3, HM13, HNRNPC, HNRNPL, HNRNPU, HSPB1, HUWE1, ICMT, IDH2, IDI1, IFT43,
IGFBP5, ILF2, INO80D, INTS12, INTS6, INVS, IP6K1, IRS1, ISOC1, ITGB5, ITPKC, ITSN1, JTB, KANSL1, KAT7, KDM2A, KIAA0319L, KIF14, KIF1B, KLHL13, KNTC1, KPNB1, KRT18, KRT19, KRT8,
L2HGDH, LAMP2, LAPTM4A, LAPTM4B, LARGE1, LARP1B, LARP4B, LGALS12, LGALS3, LLGL2, LMBR1, LMTK2, LMX1B, LOC112694756, LRIF1, LRRFIP1, LTBP1, LYPLA1, LYRM4, MACROD2, MADD, MAGI3, MALRD1, MAN2B1, MAP7,
MARCHF7, MAX, MCC, MDM2, MEGF9, MEIS1, METTL25, MLXIP, MPP2, MRE11, MRM2, MRPL30, MRPS11, MRPS21, MSI2, MSL1, MSL2, MTCH2, MTDH, MTG2, MYH14, MYH9, MYL12A, MYO9A, N4BP3,
NAA25, NCKAP5, NCOA3, NCOR1, NDUFAF6, NEDD4L, NELFCD, NEO1, NFAT5, NFATC2IP, NHP2, NLK, NOS1AP, NPEPPS, NQO1, NRCAM, NRG3, NRIP1, NUCB2, NUCKS1, NUFIP2, NUSAP1, OGFOD1, OSGIN2, PACS1,
PAN3, PAPSS1, PARD3, PCDHB16, PCMTD1, PCYT1A, PDE8A, PDLIM7, PEX14, PFN1, PHB1, PHLPP2, PI4KA, PIAS1, PKM, PLEKHM2, PLS1, PLXDC2, POLDIP3, POLR2B, POLR2E, PPIL4, PPM1D, PPM1L, PPP1CB,
PPP1R12B, PPP1R13B, PRDX1, PRDX2, PRDX5, PRKCA, PRKDC, PRPF38B, PRPF40A, PRPF6, PRR12, PRUNE1, PSMA4, PSMB5, PSMD2, PSMD4, PSMD7, PSPC1, PTBP1, PTGES2, PTK2, PTPN1, PTPRJ, PUF60, R3HDM2,
RAD18, RALGAPB, RALGPS1, RANBP9, RAPH1, RASSF8, RBM15, RBM23, REEP5, RGS12, RGS6, RHBDD2, RHOBTB3, RHOD, RHPN2, RIC1, RNF150, RPL13A, RPL14, RPN1, RPS15, RPS5, RPS6KA2, RPS6KB1, RPSA,
RRM1, RRP12, RSL24D1, RTN3, RUVBL2, RXRA, SAP30BP, SBF2, SCCPDH, SCUBE2, SEC24C, SEC31A, SECISBP2, SECISBP2L, SERINC2, SESN2, SESTD1, SF3B2, SF3B3, SGO2, SH3BP5, SKA3, SLC12A2, SLC24A3, SLC25A16,
SLC25A2, SLC25A25, SLC25A29, SLC31A1, SLC35E1, SLC35E2B, SLC38A10, SLC38A2, SLC39A1, SLC39A6, SLC4A2, SLC6A14, SLTM, SMAD5, SMG1, SMIM44, SNRPA1, SNX29, SNX6, SORT1, SPATS2, SPINT1, SPIRE1, SPTAN1, SQLE,
SREBF1, SRSF3, SSH2, SSR4, SSU72, STARD10, STAT3, STK40, SURF4, SYDE2, TANC1, TANC2, TBC1D2B, TBL1XR1, TCF25, TEAD1, TENM3, TET3, TGFBR1, THOC2, TK1, TMCC1, TMED2, TMEM184B, TMEM245,
TMEM33, TMTC3, TNRC18, TOM1L2, TOP2A, TPBG, TRAFD1, TRAPPC9, TRIM37, TRPM7, TTC9C, TUBB, TUBB4B, TUBD1, TXNDC12, TXNIP, UBC, UBE2R2, UBE2V2, UBE4B, UBL4A, UBR4, UBXN4, UGCG, UGDH,
USP36, USP8, VAMP8, VCP, VIRMA, VKORC1L1, VPS53, WAC, WDR45, WWOX, XBP1, XPR1, XRCC5, XXYLT1, YIPF4, YWHAB, YWHAZ, YY1, ZBTB1, ZCCHC7, ZHX3, ZKSCAN1, ZNF804B, ZNFX1

Down-regulated or lower (500):
MYO5C, MARCHF6, TRIQK, ANXA2, SPNS1, DIP2B, LRP1B, MYO6, GPHN, PRR11, IGF1R, NEBL, STAT1, DENND1B, TLK1, PAFAH1B1, ACBD6, ZDHHC20, LDLRAD4, BMP7, MED13L, XPO1, DIP2C, VAV2, SLC16A6,
ZFP36L2, TMEM165, RAB2A, CDYL, MGLL, MARCHF1, RPL28, TRIM56, GDI2, BCL2, ABI2, SNTB2, PATJ, PPP6R3, RSBN1, FRYL, GNB1, PFKL, SLC25A43, CDR2, DCAKD, SSR2, RPL11, GOLGB1, CDK19,
KAZN, TPR, ATP6V1G1, NBPF15, RC3H1, CD59, TMEM178B, HIVEP1, PMEPA1, WDPCP, BCAR3, IPO7, NCAM2, RPL27A, AK1, TP53, LRIG1, UBE3A, PSMD12, PKP4, PARP14, MAP3K5, FOXRED2, CHD6, VPS13A,
BPTF, XIAP, NEMP1, CAPZB, PNKD, CSNK2A2, RPS18, MOGS, MAST4, EVL, RUNX1, PRLR, PUS7, SUSD4, RABGAP1L, ARRDC1, ZFR, SPATA17, PTGES3, COPA, USP32, FLNA, MACC1, THSD4, TFF1,
FTO, TTLL10, FBXO11, ARPC2, VPS13B, ZFC3H1, PABPC1, TBC1D5, SETX, RAB8A, TMBIM6, TATDN1, ASH1L, MED12L, ANKRD13C, TTC39B, RBM6, STAG2, EIF3H, HS3ST3A1, TAF1, RC3H2, BLTP1, RAB28, ANKIB1,
MAP4K3, PDS5A, CCDC7, GOLGA4, GSE1, ENSA, TPST1, MAP3K2, RPRD2, ZNF398, HDLBP, DNAJC1, WSB1, SEC61A1, SRSF4, AVL9, MTSS1, RFX7, SEC63, RNASE3, PKN2, ANKRD11, SEMA3C, PPP1R12A, MAN1A2,
PCCA, R3HDM1, CCNF, TRPS1, MYL6, RMND1, ZNF280D, ZMYND8, PLEKHA6, SVIL, TASOR2, REV3L, HDGF, AGO2, ST8SIA6, NT5C3A, PDXK, HLA-A, MARK3, ADCY1, TCF20, RERG, RAB10, RPL23A, FCHSD2,
EMP2, ITFG1, JUND, ZNF217, EEF1D, PTBP3, AHCYL2, TRAPPC8, HPCAL1, RBM33, BABAM2, NEMF, TMED3, GTF3C4, DHDDS, TGFB2, AGO3, ADAR, RPL30, ROBO1, ARHGAP35, SYNE2, HMGB1, WRN, PPIP5K2,
CYRIB, EXT1, TFF3, PDE7A, UBE2G1, DTNB, APBB2, BCAS3, PPP2R2A, CANX, SGCG, POLR1A, NUP214, ZZEF1, EXOC6B, GABPB1, SAMD12, STX16, HSPD1, NECTIN2, MYO1E, SEPTIN6, ZNF124, EZR, NT5DC1,
CDC42SE2, SDK1, ARHGAP44, RPS2, MBNL1, RPS6KA5, SNX27, SLC44A1, DST, RACK1, SPATS2L, COX8A, MSH6, UACA, RPL6, DNASE1L1, BAZ2A, HELLS, FNDC3B, JARID2, NHSL1, MKLN1, PRKCSH, RAB30, TMOD3,
ANKRD26, MAVS, PKD1, CLASP1, ARL15, PRKCH, MICAL3, YLPM1, SETD5, MTPN, PCLO, BAZ1A, GREB1, GFRA1, RCOR1, WDFY3, H3-3B, DTWD2, ANO10, NKTR, GALNT10, ITGB1, IVD, INPP4B, PCNX2,
PLCB1, SLC6A4, RRP36, DSPP, S100A10, PIK3CB, GSK3B, TTC28, ANKS1A, PARD6B, GTF3C1, DSG2, MGST1, MIS18BP1, SCAMP2, AGAP1, RPS10, RORA, RPS8, TRIM27, CEP192, TAPBP, TGOLN2, MYADM, FMN1,
SON, RBM39, THADA, FOXO3, SLC25A24, USP34, TMSB4X, GALNT6, SCD, TMED8, KMT2A, TET2, ZFAND6, RREB1, ZC3HAV1, ENOX2, TMEM161B, IQANK1, MDN1, NOTCH2, SNX24, SERINC5, RPL38, STAM2, NALF1,
EID1, CTNNA1, RSF1, EIF2AK2, PHF14, ODF2, AGPAT3, SEPTIN9, GAREM1, KYNU, FOXK1, SRRM2, EXOC4, ARID1B, CMIP, TMEM64, TMEM150C, PLEKHA7, ATL3, SLC38A1, KCTD3, KDM3B, TENT2, RPS19, MB21D2,
ISG15, PITPNC1, TM7SF3, RASA2, FANCC, UBE2E2, BAZ1B, KLHL20, PRAG1, COBLL1, RPS12, APOLD1, INTS2, RPLP0, FGF12, SSR1, STK24, COL4A5, DIAPH1, BRMS1L, TBL1X, RPL12, ZRANB3, EEF2, ERBB3,
LMNB2, LCOR, HID1, SYT1, TUG1, ITGB4, TLE1, RPL31, KMT5B, SFPQ, PCED1B, UTRN, TRIM33, CBX5, KRT80, SRRM1, FXYD3, SACK1B, FOXP1, PPP3CA, STX8, ITCH, IQGAP1, NAA15, BRI3BP,
KDELR1, PRKCI, HELZ2, WWP2, RAB31, TFDP2, FAM174B, LPP, ARID1A, ADGRG6, MKI67, GLG1, COX7A2, CCDC14, IGSF1, PPP2R5C, MAP3K20, PGK1, STRBP, CALR, NCOA2, TRIO, TAF3, HEATR6, PCSK6,
IFI6, TNFRSF21, MAP4, MBTPS1, CSDE1, NUCB1, IFNAR1, CAB39, PLK2, NSMCE2, ARB2A, VANGL1, CPT1A, BRWD1, SMAD3, P4HA1, CDK14, GLO1, APPBP2, MGA, NUP210, WASF2, DSCAM, TPT1, BTBD1,
RPS14, SMURF1, PPP2R2D, DCAF7, PTPRF, RNF213, SNRPD2, PRICKLE2, ECE1, SUMF1, NFX1, ANK3, TOP1, POM121C, PPM1E, FKBP4, KIAA0586, SETD2, TUBA1C, KIF3B, CAMKMT, SIPA1L1, RPS29, COL18A1, RPL32,
NPAS3, OGA, AREG, SLC7A2, RAB22A, RIN2, RPL36A, AP2B1, MAP4K5, COP1, PCBP2, IMMP2L, MTA3, GNGT1, CCDC125, CDK13, RPTOR, PBX1, ATXN1, VSIG10, GIGYF2, MAST2, SRPK2, TMX1, ATG10
